CPC017 ASC 24H-pp 2-10.0
Homo sapiens, Enrichr library LINCS L1000 Chem Pert

Set type: genes differentially expressed after treatment with a drug or compound
Resource: https://clue.io/

Up-regulated or higher (60):
- ABI2 (abl interactor 2)
- AGER (advanced glycosylation end-product specific receptor)
- AGO2 (argonaute RISC catalytic component 2)
- AHCYL2 (adenosylhomocysteinase like 2)
- ALPK1 (alpha kinase 1)
- ANK1 (ankyrin 1)
- ANKRD12 (ankyrin repeat domain 12)
- AOAH (acyloxyacyl hydrolase)
- APOF (apolipoprotein F)
- ARID1A (AT-rich interaction domain 1A)
- ARSD (arylsulfatase D)
- ATP6V0D1 (ATPase H+ transporting V0 subunit d1)
- CHML (CHM like Rab escort protein)
- CLN3 (CLN3 lysosomal/endosomal transmembrane protein, battenin)
- COMMD4 (COMM domain containing 4)
- COMT (catechol-O-methyltransferase)
- CREB1 (cAMP responsive element binding protein 1)
- CYP1A2 (cytochrome P450 family 1 subfamily A member 2)
- CYTH1 (cytohesin 1)
- DDB2 (damage specific DNA binding protein 2)
- DPT (dermatopontin)
- DST (dystonin)
- DTL (denticleless E3 ubiquitin protein ligase adapter)
- DTNA (dystrobrevin alpha)
- EIF4EBP1 (eukaryotic translation initiation factor 4E binding protein 1)
- EP300 (EP300 lysine acetyltransferase)
- EPS8 (EGFR pathway substrate 8, signaling adaptor)
- ERG28 (ergosterol biosynthesis 28 homolog)
- EZR (ezrin)
- FGFR3 (fibroblast growth factor receptor 3)
- FMO5 (flavin containing dimethylaniline monoxygenase 5)
- GJD2 (gap junction protein delta 2)
- HAVCR1 (hepatitis A virus cellular receptor 1)
- HUS1 (HUS1 checkpoint clamp component)
- IFNGR1 (interferon gamma receptor 1)
- IFRD1 (interferon related developmental regulator 1)
- IL12A (interleukin 12A)
- IL6ST (interleukin 6 cytokine family signal transducer)
- INVS (inversin)
- ITGB3 (integrin subunit beta 3)
- LOC1720
- LOX (lysyl oxidase)
- LOXL1 (lysyl oxidase like 1)
- NPAS1 (neuronal PAS domain protein 1)
- NPBWR2 (neuropeptides B and W receptor 2)
- NR0B1 (nuclear receptor subfamily 0 group B member 1)
- NR0B2 (nuclear receptor subfamily 0 group B member 2)
- NR4A3 (nuclear receptor subfamily 4 group A member 3)
- NRL (neural retina leucine zipper)
- NRSN2 (neurensin 2)
- NRTN (neurturin)
- PMP22 (peripheral myelin protein 22)
- PMPCA (peptidase, mitochondrial processing subunit alpha)
- PTMA (prothymosin alpha)
- RARB (retinoic acid receptor beta)
- RNF34 (ring finger protein 34)
- RRN3 (RNA polymerase I transcription factor RRN3)
- SIGLEC8 (sialic acid binding Ig like lectin 8)
- SPICE1 (spindle and centriole associated protein 1)
- ST3GAL6 (ST3 beta-galactoside alpha-2,3-sialyltransferase 6)

Down-regulated or lower (63):
- FZD1 (frizzled class receptor 1)
- ALG12 (ALG12 alpha-1,6-mannosyltransferase)
- TBXA2R (thromboxane A2 receptor)
- APOC4 (apolipoprotein C4)
- COLGALT2 (collagen beta(1-O)galactosyltransferase 2)
- IGFBP3 (insulin like growth factor binding protein 3)
- CADM4 (cell adhesion molecule 4)
- ASGR2 (asialoglycoprotein receptor 2)
- ATP5MJ (ATP synthase membrane subunit j)
- EIF4E2 (eukaryotic translation initiation factor 4E family member 2)
- ENPP1 (ectonucleotide pyrophosphatase/phosphodiesterase 1)
- PIGB (phosphatidylinositol glycan anchor biosynthesis class B)
- C2CD2 (C2 calcium dependent domain containing 2)
- ARHGEF2 (Rho/Rac guanine nucleotide exchange factor 2)
- BCLAF1 (BCL2 associated transcription factor 1)
- GFI1B (growth factor independent 1B transcriptional repressor)
- HS6ST1 (heparan sulfate 6-O-sulfotransferase 1)
- NOP14-AS1 (NOP14 antisense RNA 1)
- SLC5A6 (solute carrier family 5 member 6)
- HLA-DMA (major histocompatibility complex, class II, DM alpha)
- STIMATE (STIM activating enhancer)
- ATP2B1 (ATPase plasma membrane Ca2+ transporting 1)
- IGFBP2 (insulin like growth factor binding protein 2)
- EDA (ectodysplasin A)
- IDH3B (isocitrate dehydrogenase (NAD(+)) 3 non-catalytic subunit beta)
- DUSP3 (dual specificity phosphatase 3)
- YJU2 (YJU2 splicing factor homolog)
- ASMT (acetylserotonin O-methyltransferase)
- CLDN7 (claudin 7)
- BAD (BCL2 associated agonist of cell death)
- DNAJC1 (DnaJ heat shock protein family (Hsp40) member C1)
- ADAP2 (ArfGAP with dual PH domains 2)
- ARHGAP25 (Rho GTPase activating protein 25)
- CES3 (carboxylesterase 3)
- FXYD7 (FXYD domain containing ion transport regulator 7)
- ABHD2 (abhydrolase domain containing 2, acylglycerol lipase)
- FAM149B1 (family with sequence similarity 149 member B1)
- CHMP6 (charged multivesicular body protein 6)
- GRK3 (G protein-coupled receptor kinase 3)
- NRG1 (neuregulin 1)
- EMC7 (ER membrane protein complex subunit 7)
- CIB2 (calcium and integrin binding family member 2)
- CHST3 (carbohydrate sulfotransferase 3)
- BGN (biglycan)
- CNPY2 (canopy FGF signaling regulator 2)
- EXT2 (exostosin glycosyltransferase 2)
- CHMP1B (charged multivesicular body protein 1B)
- ATF4 (activating transcription factor 4)
- CDC40 (cell division cycle 40)
- BRF2 (BRF2 general transcription factor IIIB subunit)
- BLCAP (BLCAP apoptosis inducing factor)
- MYL9 (myosin light chain 9)
- HFE (homeostatic iron regulator)
- ADSL (adenylosuccinate lyase)
- ARMC9 (armadillo repeat containing 9)
- SH3BP5 (SH3 domain binding protein 5)
- TIMM17B (translocase of inner mitochondrial membrane 17B)
- CDC14B (cell division cycle 14B)
- DYNLL1 (dynein light chain LC8-type 1)
- DKC1 (dyskerin pseudouridine synthase 1)
- ATAD2 (ATPase family AAA domain containing 2)
- CALR (calreticulin)
- DHRS2 (dehydrogenase/reductase 2)
